Set: GSE174498,GSE174500 2 V 1 ASPARAGINASE HUMAN
Species: Homo sapiens
Database: Enrichr library RummaGEO DrugPerturbations 2025
Study: GSE174498, GSE174500
Set type: genes differentially expressed after treatment with a drug or compound
Resource: https://rummageo.com/

Up-regulated or higher (1209):
EXOC6B, AAK1, ESCO2, LACTB2, HES4, SLA2, CDC40, ARL6IP6, KIFAP3, MAPKAPK3, DNAJC6, TOMM40L, ZC3HAV1L, SCAF1, THAP6, CDKN2A, SLC38A9, TTC38, XPNPEP1, PARP15, EPSTI1, ARPP21, GNGT2, GXYLT2, ZP4,
YBX3, RNF149, RGL4, CD99, SLC1A4, GUCY1B1, ALDH3B2, SLC46A3, USP11, H2BC4, RAB28, PFN2, CXCR5, IRX5, TRIM9, MORN2, MYBL2, OLIG3, PPM1M, EPOR, NMRK1, TNFAIP8L2-SCNM1, CES3, UBLCP1, SECTM1,
PCDHGA5, PHLDB3, LOC102724971, CD5, CLN5, CFTR, PRKAG1, FHL2, CWF19L1, GALNT3, FAM229B, GNG2, ATL1, ICA1L, ADA, CBX4, ARMCX6, GLIPR1, EPDR1, LZTS1, SH2D7, SNCA, S100A11, NBPF26, PIGH,
KLHL29, PLPPR2, PCGF5, FAM174A, EMID1, H2AC4, BLVRA, CEP85L, NFATC3, H4C15, OSTM1, ABCC8, GAS1, GOPC, FOXB1, HIVEP3, TCAF2, FXYD6-FXYD2, CD3D, SERINC1, USP9Y, HEMK1, DEFA6, FSTL4, SBF2,
TMEM154, RAD52, KCNMB4, GBP4, INSIG2, HPDL, ARMCX3, ST7L, INPP5J, SMIM8, FBXO8, TMEM273, NLRP14, TET1, PAX8, WDR86, TFPT, CCDC120, IFT43, ALKBH8, TMEM67, IBTK, PLS1, ZNF563, COMMD8,
COQ3, MCM6, POU3F2, GCLM, FAM53B, FRMD6, ARMC2, OVCA2, TRPC1, ATF7IP2, CHST2, ARL6, ADA2, IL16, BMP10, SELPLG, H2BC17, ATG4A, DCTN5, CYLD, RGPD2, ZFYVE28, BEX3, FLT4, ILDR2,
S100A10, SLC8B1, ORC3, PLCH1, DDX60, USB1, DOCK8, OAS3, GIMAP8, HIPK1, ABAT, CR2, THEM5, EPHA5, IKZF1, U2AF1L4, AGGF1, OXNAD1, PRDM1, TNF, CD244, ZC3H12B, SOCS1, TNFRSF10D, PREX1,
DYNLT3, GLIPR2, CD28, CCM2, EPHA2, TOX, STK17B, CASP10, MRPS18A, SYP, CD247, SH2D1A, CAPN7, STK38L, MISO1, BAIAP2, IL1RAP, GID4, GAB2, GINS1, RAB37, FBXL7, DHCR24, ATE1, NELFA,
NDFIP1, BATF, ITGA2, C2CD4B, CAMKK1, RBPJL, ERCC4, CD1E, ICAM3, RAB3D, TTC16, CFH, ZNF578, NARS1, ANXA1, TMEM79, NCR3, WDR25, RBMS1, TTC39B, PSMD5, DENND1C, SFMBT2, NEIL3, MSRB3,
MTMR9, AGPS, GTF2A1, AHDC1, TRAF3IP3, H3C7, FGFR3, FCAMR, ETFBKMT, CYB5R4, TRPS1, BMPR1A, RGPD1, RGS1, CTSH, OPLAH, MNAT1, ITGAL, MCUB, CD82, CLEC3B, SUSD4, GOLGA8K, ZNF215, RORC,
PHIP, ULBP1, CASTOR1, YARS1, CD3E, RIPK4, TMEM185B, KIF7, TAMM41, AGK, CYP2U1, SDSL, BHLHE40, ZNF391, CD109, BEX4, CDKN2AIP, AGA, GGT7, PRG2, GM2A, RIOX2, SLC16A5, TMEM158, ETS1,
PAPPA2, VPS26B, SEMA7A, H1-3, TVP23C-CDRT4, TRIB3, AGAP4, CHUK, MAST4, ITPKB, SEPTIN1, MATK, CYSLTR2, RUNX2, DDX60L, ASB12, DENND1B, OCIAD2, LIF, TRIM14, JAML, SLC35A4, PUDP, CEP120, ZDHHC23,
TMEM156, ZDHHC21, JADE2, STK32B, ASF1A, TFCP2, NUCB1, SNX10, SLC35G2, TBC1D22B, GLMP, TASP1, CALHM6, AMOTL2, LYRM2, BMF, ZSCAN23, CARD11, KLHL4, IPCEF1, ABI3, ZDHHC15, SCYL3, IFIT2, ENTPD5,
XRN1, DOCK2, VSIG4, ATXN7L1, DGKA, MRI1, CYBB, GCH1, ZXDA, TXNRD3, GADD45B, DYRK4, SPEF2, SLC16A3, TYW1B, CAMK4, RAC2, AFG1L, TREML2, PTPN14, DUSP18, NPEPL1, GCA, POC1B, NT5DC1,
TAPT1, CYSTM1, H1-6, INPP5K, ARSK, ZNF540, KCTD9, CCDC71, GDAP1, HOXD12, H2AC6, LETM2, TIRAP, ERFL, UNC5C, NDFIP2, AP5S1, GALNT6, CD8B, ANKRD18A, ZNF862, TNFSF8, CCR9, AHI1, YTHDC2,
NBPF8, EMILIN2, MRS2, MAPRE1, ZNF671, TUBB2B, FAR2, OR6A2, TPM2, FPGT, SIRPG, TRPV6, LRRIQ3, BHLHE23, TMED8, APOBR, RGPD4, YIPF5, JAM3, TMEM170B, MKS1, H2AC7, SLC4A4, AFF3, SAMSN1,
FAM219B, LTB, METTL4, SMG9, DOCK9, SPSB1, NLGN4X, APOL6, POLK, NOTCH2NLR, PLSCR1, AQP3, SEZ6L2, IFI44, AIF1, NSD2, NOTCH1, IGFBP2, LAIR1, P4HTM, TMEM128, RSAD2, FSD1, BDH1, CFAP184,
PRKCB, CD180, LZTFL1, CSF1, MFAP4, ZNF442, GIMAP1, UBE2C, DZANK1, ZNF101, HEATR6, HDAC4, ZSCAN20, SIPA1L2, ZNF212, TRAM1L1, USP40, TRIM68, NCOA7, AARD, GTF2H2C, MAN2B2, BTBD8, PXMP4, GJD3,
NFKBIB, IL4R, COG1, CEBPB, GADD45G, YIPF1, H2BC18, PFKFB2, HORMAD2, GOLGA8O, RGS18, STARD5, TTC28, TTR, CDKN2B, ZNF780A, NECTIN3, CDKN1B, PCYT1B, FERMT2, BMPR1B, DUSP6, OR10T2, MCAM, GPR68,
PAG1, DTX3, NCAPG, BCHE, GOLGA8Q, GGACT, SLC25A46, EVL, CLCA1, CDCP1, ADAMTSL1, MC5R, PTPRU, SLC35F3, OSGEPL1, PLAG1, SLC2A3, POMZP3, CSNK1A1, CD79A, RBL1, AKNA, RAB4A, STAMBPL1, EML5,
FZD6, FHIT, MLH3, TUBA4A, AURKA, STIM1, SEC23B, TXNDC15, GIMAP6, DEF6, CCNF, TMEM26, FCHO1, SHISA2, SLC7A6, PROS1, IFRD1, SLC43A3, TMEM175, BCL11B, CLVS2, XKR9, ECHDC2, SLC25A20, IRF9,
TSHZ3, PRMT7, ZNF518A, EAF1, ZNF562, ISOC1, C1orf216, POT1, SLCO1B1, POGLUT3, FAM161B, HES5, PURG, NDUFAF5, ZKSCAN3, OGDHL, PEX5L, TEX19, MAP10, MLLT3, TMPRSS3, MKRN3, ATP2B4, TRO, GK5,
H2BC12, DUSP5, ATG5, ZNF543, IL27RA, BBOF1, SASH3, MICA, CORO1A, TRIM4, KCTD1, RFX8, MINDY4, SALL2, GBP5, LIAT1, PABPC4L, PIGU, BET1, HGSNAT, RCAN1, RGPD3, ZNF19, CNDP2, ANTXR1,
SCN2A, TCEAL9, ZFP36L2, TBC1D32, WDR83, H2BC15, NR6A1, ACKR3, TOX4, HSPA13, CCDC138, CHST1, CTSG, FLT3LG, ARHGEF3, DENND2D, CADPS2, PYM1, RIMKLA, POC1B-GALNT4, LMBRD2, DRC10, CLEC1B, CD93, TMEM217B,
MAP3K9, PLEKHF1, SLC41A2, FYB1, PIGT, MGST2, MICAL2, GABARAPL1, TMEM86A, CPNE5, IRS1, ARRDC3, STXBP5, EEF1AKMT2, FGF14, RARRES2, FRMD4B, COL6A1, ZNF274, SHC3, ZAP70, GCNT2, XKR5, VPS25, GNA15,
CEPT1, PCSK5, PECAM1, NFKBIZ, PITX1, C12orf60, SYS1, H2BC5, CDK5RAP1, IFNAR1, DYNC2H1, TNFRSF1B, GTF2H2C_2, ERI2, PDPR, METTL15, ASTE1, WARS1, ZNF585B, SSTR4, HELB, BTBD6, DTWD2, C3orf18, GRK5,
PSMC2, BATF2, PRH1, DTX1, VSIR, MAF, CASP8AP2, ADAM21, RAG1, ZNF641, SH3BP5, ARFGEF2, CPEB4, ZBTB43, ZNF185, NETO1, MTMR6, PPP4R2, FKBPL, LRRC66, MATN4, ZNF395, SEPSECS, TMEM182, THAP5,
ZFAND2A, KREMEN1, MMP12, LONP1, LCT, FANCM, IFI44L, DNAJC27, CASP1, TSPYL4, PRKAB1, PGPEP1L, NSFL1C, ATAD2, PPP1R11, DEFA4, IL23A, GNPTAB, ZNF512B, RNASE6, CHN1, STOX1, TNRC6C, GRHL1, SOBP,
KCTD21, TESC, IGSF9B, CRYGN, UFL1, COMMD7, SULT2B1, FBXL5, SLX4IP, H1-4, ZIC5, RDH10, RIC8B, ZNF449, PSMF1, WHR1, SLC9B2, IL32, RNF141, CDKN2C, LIN28B, BLOC1S5, OXR1, SLFN12, USP45,
SLC38A1, PBX4, FGR, C1R, RALGAPA1, ABHD10, RAMP2, TMEM217, MPZL3, LHPP, NSG1, DOP1A, CLCN3, ATPAF1, MAGED4, MX1, SYNJ2BP, TP53TG5, MMP1, NXPE3, C1QTNF1, MDFIC, PDE6B, ADAMTS17, STX7,
MMS22L, ENPP4, SPON1, MATCAP2, BACE2, PIGG, SFTPA2, UBALD2, QNG1, WDR7, ZNF552, MYB, PDGFA, RUNX3, LCK, PLEKHM3, TRIM41, IL22RA2, HSPA1A, DPF3, YOD1, MISP3, FGD3, ARID3B, DCLRE1A,
TPCN1, CD1D, SLC4A8, STOML1, GTSE1, DSCAML1, MX2, RGS10, GATA3, TRAT1, CMPK2, FBXO44, H2BC13, ZKSCAN7, IQCC, ZIM3, GNAO1, NEK7, MAN2A1, KBTBD3, CTDSPL, PRKAR2B, EPHB6, MMRN1, NEMP2,
RHOH, PRKAR1B, FCRL4, TAGAP, REXO5, PLK2, MAFB, KLHDC8B, BLOC1S2, MTCL3, KBTBD8, DAPK1, XRRA1, CCDC91, EGR1, STAT4, BIRC3, KIF24, GTF3C3, ZNF721, SH3TC1, LRRC61, GBP1, NIPAL3, SMAGP,
GIMAP5, SNX4, TCEAL4, PARVG, DCLRE1B, CISD3, MYO7B, DPYD, ZNF622, NBPF11, PIK3R5, EXD2, GNPDA1, HENMT1, SMPD3, CCDC181, EXT1, TK2, PRR33, MANEA, TP73, TFEC, AIG1, SMIM3, BBS5,
SPAG16, IFI6, TMOD2, MAD1L1, MYEF2, GPC3, IFITM1, HFE, TBC1D10C, RAD51, TUBE1, RESF1, GPR158, SLC16A6, FYN, RLN3, TREML4, ASB8, MMP9, ZNF221, CEP295, SAMD10, PBDC1, TCTN2, ZNF233,
TNFRSF10B, ARG2, CCR5, MTUS2, CASZ1, GLB1L2, TMPRSS13, TFAP2E, TDRKH, VEGFC, ADAM19, ZNF280B, ICOS, HYCC2, SPARC, SLC7A11, ZNF772, SLFN12L, DNTTIP1, CCL1, MB21D2, BNIP1, CISH, TRIM39, PLXND1,
EPHX4, REV3L, HOXD13, HERC6, CPT1A, RAD51D, GYPE, ITPRID2, CD69, RASA2, PIP4K2A, YJU2B, EVA1A, KCTD12, ALOX5AP, GOLGA8N, CENPK, SFR1, GNPNAT1, MAP3K7, CLDN14, ATP6V0E2, DLX1, BCL9L, PRAME,
ZNF284, H1-2, RGPD6, NEO1, FECH, CENPW, C1orf53, IQCE, KDM7A, H2BC3, FOXO3, PNMA2, SELL, NHERF1, H2BC11, HS6ST2, DEPDC1, RGS9BP, THEMIS, SHLD1, FXYD2, ZBED8L, VPS35L, CCR8, ZC3HC1,
GIMAP1-GIMAP5, FUCA1, DOCK5, RTF2, RAB39B, PIK3R6, C5orf34, FAM185A, LAX1, ASCC3, RFX2, RNF227, MRFAP1L1, EOMES, H2BC9, IL2RB, OSCP1, HACE1, PDLIM5, KIRREL2, GRAP2, FNBP1L, RRAS2, TACC1, ASCL2,
INPP4B, RETN, STING1, SYNGR1, NOD1, ELOVL4, KIF21B, ECHDC1, GIMAP2, MTMR1, ZMYM6, SLC9A8, FMNL3, SOCS2, TCEAL6, NOXO1, NPAT, FAM76A, TNFSF10, RIMBP2, CPEB2, CCNA1, CAPN5, PCED1B, OXSM,
SYNJ2, C2CD4C, IRF1, ANKRA2, ZNF175, APBB3, RPAP1, CALCRL, HCFC2, CD2, EEF1AKMT1, MGAT4A, CLEC4A, SKAP2, MIER2, C22orf42, MSN, CD1B, HEY1, LSP1, ID1, LKAAEAR1, PDE9A, MCTP1, PRR14,
FGD5, ADGRG3, APOL4, ZNF823, MTHFSD, TCEAL1, PGAP1, RRM2, GAB3, ARHGAP18, RAB11FIP1, SLC25A13, RNF170, TLE3, GRAMD2B, NCR2, F8A1, NUP37, ZNF217, ATP2A3, MPZ, CPVL, SOCS3, TLX3, STRIP2,
PIGK, CHI3L2, KIAA0408, ZNF597, PAFAH2, GPR174, PDE3B, PDE10A, SLC40A1, ZNF699, NOTCH3, LENG1, PHF21B, TMEM71, ITGB2, F3, PTGDR2, TUBGCP2, UMAD1, TANC2, TOGARAM1, NDST3, ZNF83, OR9G9, RAB33A,
PTGER2, PRKACB, TRIM46, GRAMD1C, PDSS2, VWA5A, CD300A, CREBRF, DBT, ABRAXAS2, TBX21, ITK, ULBP2, UMODL1, ZNF141, ID2, TFPI, SCN3A, DPP4, C12orf75, CDK6, PTPN7, GABPB2, ARSG, ZNF667,
BRF2, EGLN3, TMEM168, SPNS3, ZNF382, SNTG2, EDRF1, PLCB2, CFAP47, RFFL, H2AC11, MARS1, BIN2, TTC33, GNAL, FAM131B, KLF6, TACC3, SIKE1, DBNDD2, UBE2E3, AGAP9, SYNJ1, IRX3, PCNX2,
AMIGO2, SKA1, ZNF155, USP44, CENPQ, ZNF235, LPXN, MAP2K1, SEC14L2, UBASH3A, RYK, ZNF45, ELMOD3, MXD1, WDR1, SERPINB1, ADGRE2, SEMA4F, DSE, ZNF133, MYL5, NABP1, ZNF727, SLC7A1, UROS,
KCNIP3, PTPN22, SLC10A7, GAS6, BBS12, SPSB4, SUPT4H1, KPNA5, ODF2L, GPA33, ZNF157, XBP1, SHCBP1, SCN8A, TP53TG3F, CH25H, SLC6A20, ANXA2R, DEDD2, MIGA1, KLHL28, CD7, SFXN4, PEX12, LOC102724023,
ENPEP, E2F7, STK17A, BANP, TENT5C, GIMAP7, LGMN, H1-0, KLHL6, CD44, BCL2L1, CSRP1, TRIM23, HOXA7, NPAS2, SQOR, NQO1, KCNJ11, JUN, ITGA1, GBA1, TESPA1, IFT56, TARP, ARHGEF39,
GTF2H2, PRKCH, C1RL, CD38, PIP4K2C, DCP1A, SNX20, ZNF594, PHOSPHO1

Down-regulated or lower (1342):
AASS ABCA1 ABCA5 ABCB4 ABCC4 ABCD2 ABCG2 ABHD12B ABHD17C ACAA2 ACER2 ACSL1 ACSM3 ACSM4 ACVR2A ADAMTS12 ADAMTS18 ADAMTS7 ADCY5 ADCY6 ADCY9 ADD2 ADD3 ADGRA3 ADGRD1
ADGRE5 ADORA1 ADORA2B AFAP1 AFAP1L2 AFDN AGAP1 AGBL4 AK3 AK4 AK5 AKAP1 AKAP12 AKR1C3 ALDH1A1 ALDH3A2 ALDH5A1 ALDOC ALKAL2 AMBP AMMECR1 AMOT AMOTL1 AMY2B ANGPTL2
ANK1 ANKRD63 ANKS1B ANKS6 ANO1 ANO10 ANO2 ANXA2 ANXA5 APBA1 APBB2 APCDD1 APOBEC3B APP AQP5 AREG ARHGAP10 ARHGAP29 ARHGAP32 ARHGAP44 ARHGAP9 ARHGEF10L ARHGEF11 ARHGEF12 ARHGEF2
ARHGEF40 ARID5B ARL10 ARL11 ARL3 ARL9 ARNT2 ARSD AS3MT ASAP2 ASAP3 ASB13 ASNS ASPH ASS1 ATP10A ATP11C ATP2A2 ATP2B4 ATP8A1 ATP8A2 ATP8B4 ATRNL1 ATXN1 AUTS2
B3GNT5 B4GALNT1 BACH2 BAG2 BAHCC1 BAMBI BCAR1 BCAR3 BCL6 BEND4 BEND5 BEST3 BFSP2 BIN1 BLNK BMAL2 BMP2 BMP3 BMP8B BNC2 BNIP3 BTK BTNL9 C10orf71 C14orf132
C1orf54 C1orf87 C1QL4 C3orf52 C4orf50 C4orf54 C8orf88 CA3 CABLES1 CACHD1 CACNA1H CACNA2D4 CACNB4 CACNG4 CACNG6 CADM2 CALD1 CAMK2D CAMK2N1 CAMSAP1 CAMSAP2 CAPN11 CAPN13 CAPN3 CARD6
CAVIN4 CCDC102A CCDC149 CCDC50 CCDC69 CCDC81 CCDC85A CCL3 CCM2L CCN2 CCNG1 CCNJ CCNJL CD101 CD163L1 CD200 CD22 CD24 CD276 CD52 CD58 CD59 CD74 CD9 CDC42EP3
CDCA7L CDH5 CDIP1 CDK14 CDK2AP1 CDK5R1 CDKN1C CDYL2 CEBPA CECR2 CERCAM CERK CERS4 CERS6 CFAP20DC CFAP299 CFAP52 CFAP68 CFAP77 CFH CGAS CHD3 CHD7 CHRFAM7A CHRNA5
CHST15 CHST3 CIITA CITED4 CKAP4 CLCN4 CLCN5 CLEC11A CLEC14A CLEC2D CLMN CLTA CLTC CLVS1 CMBL CMTM7 CNFN CNKSR2 CNKSR3 CNN3 CNTN5 CNTNAP2 COA7 COBL COCH
COL1A1 COL24A1 COL27A1 COL4A1 COL4A2 COL5A1 COMMD3-BMI1 CORO2B COTL1 COX6C CPA6 CPAMD8 CPNE2 CPNE8 CPXM1 CRACD CRAT CREB5 CRIM1 CRMP1 CSF2RB CSMD1 CSNK1G3 CSPG4 CSRP2
CSRP3 CST3 CTNNA1 CTNNA2 CTNNAL1 CTNND1 CTSF CTSS CUEDC1 CUX2 CXCL16 CYFIP1 CYRIA CYTH3 CYTIP DAB2IP DACH1 DACT1 DAPL1 DBN1 DCAF13 DCHS2 DCLK2 DDAH1 DDIAS
DDN DDX19B DDX43 DENND2A DENND3 DENND5A DENND5B DES DGAT2 DGAT2L6 DGKD DGKG DIP2C DIPK1B DIRAS1 DKK1 DLL3 DLL4 DMD DNAAF3 DNAAF9 DNMT3A DNMT3L DNTT DOCK1
DOCK10 DOK3 DPY19L1 DRAXIN DRC11 DSEL DSG2 DSTN DUSP15 DUSP19 DUSP3 DUSP4 DYRK3 DYSF E2F5 EBF1 EBF2 EBF3 EBF4 ECI2 ECM1 ECPAS EDARADD EEF1A2 EEF2K
EEF2KMT EFEMP1 EFHC2 EFNA3 EFNB2 EFNB3 EHBP1L1 EIF3E EIF3H EIF3L EIF4B EIPR1 ELFN2 ELL2 ELOVL2 EML1 EMP3 ENAH ENC1 ENDOD1 ENG ENOX1 ENPP7 ENTPD1 EPAS1
EPB41L4B EPHA3 EPHB4 ERAP2 ERG ERGIC1 ERMP1 ERO1B ERVH48-1 ESAM ESR1 ETV5 EVC EVC2 EVI5 EYA4 F2R F2RL3 FABP5 FAM107B FAM110B FAM13A FAM171A1 FAM20C FAM234B
FAM241A FAM43A FAM78B FAM81A FAM86B1 FAM86B2 FAM8A1 FAR1 FARP1 FAT1 FBLN1 FBXO16 FBXW7 FERMT1 FES FFAR1 FGD1 FGD4 FGF10 FGF6 FGF9 FGFR1 FGFR2 FGFRL1 FJX1
FKBP5 FLRT3 FLT1 FLT3 FMNL2 FMNL3 FNIP2 FOLR2 FOSL2 FOXA2 FOXF2 FOXI3 FOXL2 FOXL2NB FOXO1 FOXO6 FRMPD1 FRY FSCN1 FXN FYTTD1 FZD5 FZD7 FZD9 GABRG1
GAD1 GALC GALM GALNT14 GALNT8 GAREM1 GARIN6 GARNL3 GASK1B GBA3 GBX2 GCNT1 GCSAM GDF11 GFOD1 GGA2 GGH GJA1 GJA3 GJA5 GJD3 GLDC GLIS3 GLP1R GLT1D1
GLUL GNAI1 GNAZ GNG12 GNG7 GOLGA6L9 GOLGA8A GOLGA8B GOLIM4 GOLM1 GPD2 GPM6B GPR132 GPR176 GPR19 GPR52 GPR55 GPRIN1 GPRIN3 GPT2 GRB10 GREB1 GREM1 GRIA1 GRID2IP
GRIK3 GRIK5 GRK3 GRM4 GSTM4 GTF2IRD2B GYPC GZMA GZMK H2AC20 H2AC21 H2BC21 H4C15 HACD1 HDAC5 HDAC9 HDHD5 HEBP1 HEBP2 HECA HECW1 HEG1 HEPHL1 HERC5 HES2
HES7 HEY2 HFM1 HHAT HILPDA HIP1 HLA-DMA HLA-DMB HLA-DOA HLA-DPA1 HLA-DQB2 HLA-DRA HLA-DRB1 HLA-DRB3 HLA-F HMGCS1 HMX2 HOMER2 HPS4 HRC HRK HSD11B1 HSPA2 HSPA5 HSPA8
HSPD1 HSPG2 HTRA3 HUNK ICOSLG ID4 IDH1 IDI1 IFNLR1 IGF2BP3 IGFBP7 IGFN1 IGSF10 IGSF3 IGSF9 IKZF3 IL12RB2 IL17D IL17RD IL4I1 IL6ST IMPA2 IMPACT INPP5F INSR
IQGAP2 IRAG2 IRAK3 IRF4 IRF8 IRS2 IRX1 IRX2 ISL2 ITGA4 ITGA6 ITGA8 ITSN1 IVNS1ABP JAG1 JAG2 JAKMIP1 JAM2 JARID2 JCAD JCHAIN JUP KALRN KANK1 KANK2
KBTBD11 KBTBD13 KCNA2 KCNA3 KCNG1 KCNH2 KCNJ12 KCNJ16 KCNJ2 KCNK12 KCNK9 KCNMA1 KCNMB1 KCNQ4 KCNS3 KCNT2 KCTD15 KCTD3 KDM1A KDM5B KDR KHDRBS3 KIAA0040 KIAA1549 KIAA1958
KIF12 KIF13A KIF16B KIF26A KLF11 KLF3 KLF4 KLF5 KLF9 KLHL14 KLHL24 KNG1 KNOP1 KRABD3 L3MBTL3 L3MBTL4 LACC1 LAMA4 LAMB3 LAMC1 LAMP5 LAPTM4B LARGE1 LARP6 LATS2
LCN10 LCN6 LDB2 LDHB LDLRAD3 LDLRAP1 LENG9 LGALS1 LGALS12 LGALSL LGI2 LGR6 LHFPL2 LHX4 LIFR LILRB4 LIMCH1 LLGL2 LMO2 LMO4 LOC102724560 LONRF1 LONRF3 LOXL4 LPAR5
LPGAT1 LRIG1 LRP12 LRP3 LRRC14B LRRC3B LRRC4 LRRC4B LRRC8B LRRC8C LRRK1 LRTM2 LSM14B LTA4H LTBP1 LTBP3 LY75-CD302 LYN LYPD6B MACROD2 MAG MAGED4 MAGED4B MAML3 MANBA
MAP1B MAP2K6 MAP3K1 MAP3K5 MAP9 MAPK13 MAPKAPK2 MARCHF3 MARCKS MBTD1 MCC MDGA2 MDK MDM2 MED12L MEF2A MEF2C MEGF11 MEIS2 METAP2 MEX3A MGAT5B MILR1 MLC1 MN1
MOK MPG MPP2 MPP3 MPP7 MRAS MS4A1 MS4A14 MSANTD3 MSANTD3-TMEFF1 MSH6 MSRA MSX1 MT1E MT1F MT1X MTCL1 MTERF1 MTERF2 MTNR1B MTOR MTSS2 MTUS1 MTX3 MUC19
MUL1 MUSK MVB12B MXRA7 MYADM MYBPH MYCBP2 MYCL MYH16 MYL4 MYLIP MYLK MYO10 MYO18B MYRIP MYT1L NACC2 NADK2 NAIP NALF1 NAV1 NAV2 NAV3 NCALD NCF4
NCKAP5 NCS1 NDRG4 NDST1 NECAB1 NECTIN1 NECTIN2 NEDD4L NEK6 NELL1 NETO2 NEURL1B NFASC NFATC1 NFATC2 NFATC4 NFIA NFIB NFIL3 NFIX NHERF2 NHSL1 NID2 NIN NIPAL2
NKAIN2 NKAIN3 NKAPL NLGN4Y NLN NLRP3 NOG NOL4 NPIPA2 NPY NR4A3 NRARP NREP NRG3 NRGN NRIP1 NRP2 NRSN2 NT5C3B NT5DC2 NT5DC3 NT5E NTNG2 NUDT11 NUDT12
NUMBL NXN NYNRIN OAT OFD1 OPALIN OPN3 OSBPL1A OSCAR OXCT2 P4HA2 PABPC4 PAIP2B PALM PAOX PAPOLB PARP1 PARVB PATJ PAWR PAX5 PBX1 PCCA PCDH18 PCDH9
PCDHGA12 PCDHGA6 PCDHGB2 PCDHGB3 PCDHGC3 PCDHGC5 PCSK6 PCYOX1 PDE1C PDE4A PDE4B PDE4D PDE8A PDIA6 PDLIM1 PDPK1 PDPN PDZRN4 PECR PELI3 PER3 PFKM PGA4 PGCKA1 PHACTR1
PHACTR2 PHACTR3 PHEX PHLDB2 PHLPP1 PHYHD1 PI16 PICK1 PIGU PIK3AP1 PIP5K1B PITPNC1 PKDCC PKMYT1 PLA2G5 PLAUR PLCB4 PLCG2 PLD6 PLEK PLEKHF2 PLEKHG3 PLEKHG4B PLS3 PLTP
PLXNA2 PLXNB2 PLXNC1 PM20D1 PMEPA1 PODXL PODXL2 POGLUT2 POLR1E POLR1G PON2 POPDC1 POU2AF1 POU2AF3 POU3F3 PPARGC1B PPFIA4 PPFIBP1 PPFIBP2 PPM1H PPP1R14C PPP1R3B PRDX5 PRELID2 PRELID3A
PRICKLE1 PRKAG2 PRKCD PRKCE PRKCZ PRNP PROSER2 PRR23E PRR32 PRR5L PRTG PRUNE2 PRXL2A PSAT1 PSD3 PSEN2 PTCH1 PTDSS1 PTGFRN PTGS1 PTH1R PTK2 PTK2B PTPN6 PTPRD
PTPRF PTPRG PTPRM PXDN PXMP2 PYCR1 PYGL PYGO1 PYROXD2 RAB11FIP4 RAB11FIP5 RAB13 RAB17 RAB20 RAB34 RABGAP1L RABL6 RAI14 RANBP3L RAP1GAP2 RAPGEF4 RARB RASAL2 RASEF RASGRP1
RASL12 RASSF10 RASSF3 RAVER2 RBFOX2 RBMS3 RCN1 RCSD1 RDX RERGL RFX3 RGMB RGS12 RGS2 RHEX RHOB RHOBTB1 RHOBTB3 RHOV RIBC2 RIC1 RIN3 RIPK2 RIPOR2 RND3
RNF130 RNF182 ROBO1 ROBO3 ROPN1B RORA RPL12 RPL14 RPL17-C18orf32 RPL22 RPL23 RPL27A RPL30 RPL34 RPL35 RPL36A RPL37 RPL39L RPL4 RPL5 RPL6 RPL7 RPL9 RPS17 RPS24
RPS25 RPS4X RPS4Y1 RPS4Y2 RPS6 RRM2B RSL24D1 RTL3 RTN4RL1 RUSC2 S100A13 SACS SALL1 SAMD4A SAMHD1 SARDH SATB1 SAXO2 SCARB2 SCD SCG2 SCML2 SCN4A SCN5A SDK1
SEL1L3 SELENOK SEMA3A SEMA3F SEMA5A SEMA6D SEPTIN11 SEPTIN3 SEPTIN5 SERINC5 SERPINB6 SERPINE2 SESN3 SETD6 SETD7 SFXN3 SGMS1 SH2B2 SH2D3C SH2D4B SH3BP4 SH3PXD2B SH3RF1 SHANK1 SHROOM3
SIAE SKIC3 SLAIN1 SLAMF1 SLC12A7 SLC14A1 SLC15A3 SLC16A14 SLC16A2 SLC16A8 SLC1A3 SLC22A23 SLC25A21 SLC25A37 SLC25A4 SLC25A53 SLC26A9 SLC27A2 SLC2A13 SLC35E3 SLC35F2 SLC35G1 SLC37A4 SLC38A1 SLC39A4
SLC41A1 SLC44A1 SLC44A3 SLC4A11 SLC6A5 SLC7A10 SLC7A2 SLC7A3 SLC7A8 SLC9A7 SLC9C2 SLCO5A1 SLIT2 SLITRK6 SMAD1 SMAD3 SMAD5 SMAD9 SMIM14 SMTN SMURF1 SNAI1 SNCB SNTB1 SNX22
SNX25 SNX30 SOAT1 SOCS6 SORBS1 SORBS2 SORD SOX1 SOX11 SOX12 SOX7 SPA17 SPACA6 SPAG6 SPATA13 SPATC1L SPATS2L SPECC1 SPIB SPINK2 SPMIP7 SPOPL SPRED1 SPRY1 SPRY2
SPRY4 SPRYD7 SPTA1 SPTBN2 SPTLC3 SPX SQLE ST3GAL1 ST6GAL1 ST8SIA5 STAB2 STARD9 STAT5A STC2 STEAP1B STEAP3 STK39 STOM STON1 STRADB STRBP STX1A STX3 STXBP2 SUCNR1
SULF1 SWAP70 SYCP2L SYK SYNE3 SYNPO SYNPO2 SYT1 SYT12 SYT3 SYT7 TACC2 TACR1 TAFA1 TANC1 TASL TBC1D3E TBC1D4 TBC1D8 TBC1D8B TBL1Y TCERG1L TCF7L2 TCL1A TEAD4
TEC TENM1 TENM4 TENT5B TESMIN TGFBR2 TGFBR3 TGM5 THBS4 THSD7B TIMP2 TJP2 TLCD5 TLDC2 TLE1 TLE4 TLN2 TLR1 TLR10 TMBIM1 TMCC3 TMCO4 TMEM100 TMEM106B TMEM117
TMEM123 TMEM178B TMEM192 TMEM220 TMEM54 TMEM63C TMEM64 TMEM97 TMIE TMPRSS4 TMSB15B TMX4 TNFRSF11A TNFRSF13C TNFRSF21 TNIK TNNI1 TNNT1 TNS3 TOP2B TP53I11 TP53INP1 TPD52 TPH2 TPST1
TRAF1 TRAF5 TRAK1 TRAM2 TRAP1 TRHDE TRIB1 TRIM25 TRIM45 TRIM47 TRIO TRMT9B TRPC4 TRPM8 TSPAN13 TSPAN14 TSPAN15 TSPAN18 TSPAN3 TSPAN33 TSTD1 TTC14 TTC9 TTPA TUB
TUBB6 TULP2 TUNAR TUSC1 TWSG1 TXK TYW2 UBASH3B UBE2E2 UBTD2 UCHL1 UGDH UGT3A2 UGT8 UHRF1 ULBP3 ULK2 UNC13A UNC5D UNC93B1 USP13 USP2 USP27X USP3 USP43
USP46 USP6NL VASH2 VAT1L VAV2 VCL VDR VIM VPREB1 VPREB3 VSIG10 VSIG2 VSTM4 VWA1 VWC2 WDFY4 WDR72 WFS1 WNK2 WNT16 WNT5B WWTR1 XK XYLT1 YPEL1
ZBED4 ZBTB47 ZBTB7B ZBTB8A ZC3H12C ZCCHC14 ZCCHC18 ZCCHC24 ZCCHC7 ZDHHC14 ZEB2 ZFP3 ZFP36L1 ZHX2 ZNF114 ZNF124 ZNF140 ZNF250 ZNF257 ZNF296 ZNF311 ZNF385D ZNF395 ZNF418 ZNF462
ZNF483 ZNF503 ZNF518B ZNF532 ZNF595 ZNF608 ZNF618 ZNF626 ZNF70 ZNF704 ZNF827 ZNF831 ZNF850 ZNF90 ZSCAN1 ZSCAN9 ZSWIM6
